# Tmx2 Redox Developmental Abnormalities GSE133483 1

Organism: Homo sapiens
Source: Enrichr library RNAseq Automatic GEO Signatures Human
Set type: genes differentially expressed between conditions of a GEO RNA-seq study

Up-regulated or higher (250):
ABCC2, ABCC9, ABTB3, AC027612.6, AC243687.1, ADA2, ADGRL4, ADTRP, AFDN, AIM2, AK5, AKR1C2, AKR7L, ANGPT2, ANK3, ANKMY2, AQP7, ARC, ARPC1A, ATAD3B, B3GNT5, BEX1, C11orf91, C12orf56, C18orf54,
C2CD4C, CAMKK1, CARD10, CAV2, CCDC27, CCDC34, CCDC89, CCNYL1, CD36, CD59, CDC7, CDH18, CEP170, CHAC2, CHP2, CIITA, CKLF, CLDN4, CMAS, CNIH3, COL4A6, CTC-429P9.4, CXCL12, DCBLD2, DEMA1,
DIRAS3, DLGAP1, DNAI3, EBF2, ECI2, EFHD2, EGFLAM, ELOVL6, ENDOG, EPGN, EPS8, ERGIC1, ERRFI1, FAM180A, FCRLA, FCRLB, FEM1C, FERMT1, FIP1L1, FKBP1A, FMNL2, FOXG1, FOXL1, FRMD3, GARIN1B,
GGH, GIPC2, GJB2, GLCE, GNG2, GNPNAT1, GPR39, GPR68, GPSM2, GREB1, HACD3, HAS1, HAUS6, HERC4, HGF, HHIP, HIPK2, HOXC10, HOXC9, IFI30, IFNA1, IFNE, IFNWP19, IGF2BP1, IGF2BP3,
IGFL2, IKBIP, IL13RA2, IL33, INPP5D, IQCB1, ITGB1BP1, ITGB3BP, KCNJ8, KCNN4, KDR, KLF17, KLHL13, KRABD1, KRTAP2-3, KYAT1, LDB2, LHFPL2, LMO2, LMO3, LPAR1, LRIG1, LRRC66, LRRC8C, LRRIQ3,
LSP1, LTBP1, MAP3K5, MAP4K4, MAPKAPK3, MCHR1, MCUB, MDM2, METTL9, MGME1, MIR9-1HG, MMP12, MRPS6, MTBP, MUSK, MYEOV, MYH15, MYO3B, NDP, NDUFV2, NEK10, NMNAT2, NPIPA5, NPTX1, NRK,
NT5E, NXNL1, OAF, PABPC1P4, PAG1, PAX8, PAX9, PCOLCE2, PDE4C, PEG10, PENK, PHYHIP, PITPNC1, PKD1P5, PKD2L2, PLA2G2D, PLEK2, PLXNA2, PODXL, PRDM8, PRG4, PRRX1, PTGER2, PTGER4, PTGES,
PTGR1, PUS7L, PWP2, RASGEF1B, RGMB, RGS17, RGS20, RHBDL2, RP11-1070B7.1, RP11-1070B7.2, RP11-1070B7.3, RP11-159D12.5, RP11-167N24.3, RP11-259G18.2, RP11-512M8.5, RP11-564D11.3, RP11-583F2.1, RP11-641D5.1, RP11-678L1.1, RP11-77K12.5, RP11-844P9.2, RP11-927P21.12, RP11-974F13.1, RTTN, SCFD2,
SCUBE3, SEMA3E, SENP3-EIF4A1, SGIP1, SH3RF2, SHMT1, SIGLEC15, SLC14A1, SLC22A20P, SLC35E4, SLC5A3, SLC9A7, SMIM10, SMIM3, SMOC1, SMS, SNAI1, SOAT1, SPRY2, STRA13, SULT1A4, SYT5, TBX1, TBXAS1, TCF21,
TCF7, TFPI2, THBD, TIMP1, TMC7, TMED7-TICAM2, TMEM160, TNFRSF11A, TNFRSF6B, TRIML2, TVP23B, UAP1, UBE2E3, UGT8, ULBP3, UXS1, VRK1, WDR17, XTBD1, YWHAQ, ZFAND2A, ZFP91-CNTF, ZNF608, ZPR1P1, ZYG11A

Down-regulated or lower (250):
ETV6, ITIH5, AC096949.1, ATXN1, PPFIBP2, NLGN4X, ZNF521, PLEKHA1, HEBP1, SLC7A7, DAPK1, HR, ACKR3, ARHGEF4, SYNPO, MTARC2, HECA, PCDHB18P, MAP6, PSG4, PRX, JAZF1, RP11-96L14.7, ZHX2, KLF8,
BRINP1, WASF1, KANSL3, TGFB1I1, THBS2, COL16A1, PTP4A3, CACNA1C, RNF180, CNNM4, PTPN21, MTRNR2L10, AC004057.1, GJD3, UBE2D4, ADGRA2, TLCD2, SNTB1, ZNF561, FNDC1, PTPRB, RNASE10, TAMALIN, PCK2, FZD2,
SLC4A3, GRB10, SLC6A8, GLIS3, MRTFA, SLC46A3, RP11-404P21.8, HDHD3, ADCY9, GRID1, PSG3, VASH1, KRT87P, NNMT, H2BC21, KRT4, PRELP, LMCD1, SEMA5A, SLC6A9, TMEM268, FOXO1, FBXL7, ARAP3, ACADS,
CRTC3, RGPD8, MKX, SLC41A1, GRIA3, FAM149A, DMWD, ADM2, C1orf226, MAP3K1, FAM234A, TAS1R1, JHY, GPR176, AP000769.1, ETNK2, ZNF266, FSCN2, HHAT, COL24A1, PIK3CD, IGSF22, FADS3, SYNGR1, CHD3,
CLIP3, KLF2, CLCNKB, PCDHGA3, GBP1, ARHGEF17, FOXC1, MAPT, ANO7, PYGO1, PODN, SGPL1, ZNF362, EPB41L1, JUNB, TGFBR1, PDGFA, TXNIP, AF186192.5, STAC, VGLL3, MST1R, PODNL1, DMGDH, SLC22A15,
GAB2, MEIS3, ALPK2, THY1, ADAMTSL5, ITIH4, RUNX1, RASA4B, IFIT1, KHDRBS3, PLXND1, SEMA3D, ZRANB1, MAP2, RHPN2, HLA-B, TGIF2, SMN2, DOCK6, SPOCK1, DKK3, ARID5B, SERF1A, NGF, SLC3A2,
HLA-C, WNT5A, RNF41, BTBD19, PTK7, AGRN, ATP6V1B2, PTPRU, PRDM11, DMPK, RHOJ, ATP5PBP5, FSTL3, PSG5, IGFBPL1, IFIT5, SLC38A1, KCNT2, SSBP2, ZBED3, ANO6, SCARF2, OBSL1, SHOX, BEX4,
HSPB3, CITED2, ROR2, LBH, MAF, VDR, CHDH, TFEB, DHRS4L2, PDGFRB, CHAC1, CRISPLD2, CDC42EP1, FCHSD1, NR4A3, SHISA4, TGIF2-RAB5IF, SHF, BOK, MORN4, AC255361.1, PIEZO2, PCDHB10, ZNF512B, DENND2B,
ARHGEF34P, SH3BP2, MEGF6, MYO15B, DUSP4, RASA4, CTIF, GBP3, SOX4, HLA-DPA1, WTIP, COL8A2, SOWAHD, PTPRM, RP5-1187M17.10, JPH2, DRD1, UNC5B, LAMA2, MYO1D, SPMIP4, KLF11, IRS2, PRR5, HLA-DPB1,
HERPUD1, AJUBA, FGF10, KIF5A, TNS3, DAAM2, MOV10L1, DUSP8, PSG7, AEBP1, RPS26, CROCCP2, SNHG32, SSPN, STC2, TMEM253, RP11-98J23.2, HECW1, CCDC184, CEBPD, COL15A1, GOLGA8B, COMT, INHCAP, GGT7

Study: GSE133483
